# CRCGN016_MCF10A.WT.HP_24H:D10

Organism: Homo sapiens
Source: Harmonizome dataset Carcinogenome Chemical Perturbation Carcinogenicity Signatures
Set type: small molecule perturbation
Association: gene-small molecule perturbation associations by differential expression of gene following small molecule perturbation
Measurement: gene expression by L1000 assay

rosi with tphp perturbation at 24 h in MCF10A.WT.HP (Carcinogenome)

Increased expression (29):
OLFML2B, DHRS2, GATA2, HBA1, KLHL21, PPOX, ACAA1, CNPY3, BZW2, GARRE1, DCUN1D4, PSMD10, COMP, ZW10, PPM1F, TBX2, LOXL1, CTNNAL1, LGMN, SYNGAP1, TM2D3, UBA7, PSMC4, ZBTB11, APOL1,
ANKS1A, RHOT2, BAMBI, MAN2B2

Decreased expression (47):
CHMP4B, TSPAN4, MRPS2, COG2, NRIP1, PPP1R26, PAEP, SLC5A6, MAPK13, FHL2, PSMB8, TLK2, RGS2, SNCA, MZT2A, TIMP1, PLP2, AGAP1, SGK1, TRAPPC6A, MPST, PAPSS2, MSMO1, ITGAE, CHST7,
HOXA5, BPHL, ZNF415, PBLD, NRGN, S100A14, DCAF10, TNFRSF21, RFC2, SEC16A, ANXA13, BET1, SMURF2, BGLAP, SLC7A5, CLDN3, TFPI2, HPCA, MYG1, MZT2B, STAT4, SLC16A10
